Pdss2 KO mouse GSE10904 sample 147
Mus musculus, Enrichr library Gene Perturbations from GEO

Study: GSE10904
Set type: genes differentially expressed after knockdown, knockout, mutation or overexpression of the named gene
Resource: http://www.ncbi.nlm.nih.gov/geo/

Up-regulated or higher (222):
1110018N20Rik, 1110059G10Rik, 1200015M12Rik, 1600020E01Rik, 1700007J24Rik, 1700027F06Rik, 1810021B22Rik, 2610319H10Rik, 2700022O18RIK, 2810427A07Rik, 3110047M12Rik, 4633401B06Rik, 4833439F03Rik, 4921534H16Rik, 4930452G13Rik, 4930461C15Rik, 4930481B07Rik, 4930540M05Rik, 4930542D17Rik, 4930544L04Rik, 4931429L15Rik, 4933402C06Rik, 4933402D24Rik, 4933405D12Rik, 5830436I19RIK,
6720475J19Rik, 8030447M02Rik, 9430051O21Rik, A930037O16Rik, AA415437, Abcc2, Abcc6, Abhd1, Adam11, Adamts7, Adgb, Agxt, Agxt2, AI429214, Akap8l, Ankrd33b, Apbb3, Arid1b, Arid4a, Arid5a, Armcx1, Aspa, Aspg, AU021977, AU022229,
AU022434, AY036118, Batf, BC023969, BC061194, BC065397, Bgn, Brd4, C030014I23Rik, C76872, C78441, C80120, Cavin2, Ccnl1, Cd74, Cdc42se2, Cdk11b, Cdkl4, Ces4a, Chd7, Chka, Chpf, Chst1, Ckap2, Clec4f,
Cnot10, Col27a1, Col6a1, Cox7a2l, Cpne6, Crip3, Crisp1, Ctla2a, Ctla2b, Cxcl5, Cylc2, Cyp2c37, Cyp2d13, Cyp4f15, D130051D11Rik, D930017J03Rik, D9Ertd26e, Dcpp3, Ddx25, Dis3l, Dlx1as, Dvl1, E030016H06Rik, E030042N06Rik, E430024C06RIK,
Eif2b1, Erdr1x, Exosc6, Exosc8, Fbf1, Fbxo46, Fkbp1b, G6pc3, Gaa, Gcgr, Gigyf1, GM19729, GM19831, Gm2710, Gng8, Gramd1c, Gvin1, Hbb-b1, Hc, Hcrtr1, Ifi205, Ifi211, Igkv4-55, Iqcc, Itih3,
Kcnh3, Kif26a, Krtap9-3, Lgals1, Lgals4, Lmod1, LOC100505027, LOC100505088, Lypd3, Macroh2a1, Gckr, Med18, Mfge8, Mmp17, Mndal, Mrpl18, Mst1, NAT6, Neat1, Nkx2-9, Nlrc5, Nlrp6, Noct, Npr1, Npr2,
Nradd, Nudt7, Nxph4, Oasl1, Oxnad1, Pakap, Pcyt2, Pde4a, Pdyn, Per1, Pf4, Phf20l1, Pinx1, Pla2g7, Plin4, Ppbp, Ppp2r5d, Prl6a1, Prodh, Prodh2, Prrg3, Pth2, Pwp2, Raph1, Rnase4,
Robo2, Rsl1d1, Saa1, Safb2, Sema4g, Serpina3g, Serpinb9g, Sfrp4, Slc1a2, Slc22a30, Slc24a4, Slc25a34, Slc6a4, Snhg26, Snip1, Spata19, Srrt, Stab1, Stab2, Supt5, Synpr, Tcirg1, Tgfb1i1, Thoc2, Tmem150a,
Tmsb4x, Tmub2, Tpo, Tppp3, Tprg1, Trim30a, Tuba3b, Ubald1, Ubn1, Unc45bos, Ushbp1, Usp12, Vim, Vps11, Vwf, Wdr55, Xylb, Zc3h11a, Zfp612, Zfp619, Zfp688, Zfp959

Down-regulated or lower (378):
1110018F16Rik, 1110059G02Rik, 1600012H06Rik, 2010315B03Rik, 2210039B01Rik, 2610528J11Rik, 4921524J17Rik, 4930480G23Rik, 4930510E17Rik, 5730414N17Rik, 9130009I01Rik, 9130221J17Rik, 9130401M01Rik, 9230108I15Rik, 9530025L08Rik, A030007N12Rik, A130012E19Rik, A430005L14Rik, A930017M01Rik, Abcc4, Abcg8, Abhd3, Acat1, Acot13, Acsf2,
Acy3, Adam9, Adtrp, Agmo, AI317395, AI503316, Akip1, Akr1c12, Aldh1b1, Aldh5a1, Ang, Ankrd46, Anpep, Antxr2, Ap3s1, Arhgap35, Arrdc3, Asic5, Asns, Atf5, Atp5mk, Atp8b1, B230117O15Rik, B430007K19RIK, B430316J06Rik,
BB165335, Bbox1, BC023105, BC048403, Bet1, Btd, C130057M05Rik, C1rb, C77097, C78339, Casp8ap2, Cbr1, Cbr3, Cbr4, Ccl27b, Cdc123, Cdc50b, Cdk8, Ces1g, Ces2g, Chac2, Chic2, Ciao2a, Cldn12, Clec2d,
Cnmd, Coasy, Colec12, Copb1, Cpt2, Crygn, Cse1l, Csgalnact2, Cwc27, Cyp26a1, Cyp2c38, Cyp2c39, Cyp3a41b, D030020J04Rik, D030056L22Rik, D130012P04Rik, Dbt, Dcxr, Defb7, Defb8, Degs1l, Derl2, Dnaaf4, Dnajc12, Dnajc30,
Dnase2b, Dsg1b, Dtx3l, Dusp23, Ebag9, Ech1, Edf1, Eef1e1, Egln3, Ei24, Elof1, Elovl2, Elp4, Erbb4, Erg28, Etfa, Ethe1, Exosc7, F630007L15Rik, Fabp2, Fam25a, Fam98b, Fbxl4, Fbxl5, Fbxo8,
Fgl1, Fkbp2, Fmc1, Fn3krp, Foxa1, Fpgt, Fxn, G0s2, Gamt, Gbe1, Gch1, Gclm, Gemin6, Gm10643, Gm14288, Gm14326, Gm14399, Gm14419, Gm14434, Gm17066, Gm19816, Gm4013, Gmnn, Gnai3, Gpat3,
Gsta1, Gsta4, Gstm3, Gstm4, Gt(ROSA)26Sor, Gtpbp10, H2ac18, H2bc13, H2bc22, Hao1, Heca, Hectd2os, Hhex, Hibadh, Higd1c, Hmgn5, Hnmt, Hpgd, Hsd17b10, Hsdl2, Hspa1b, Hspb6, Ift20, Igsf11, Irf2,
Irs1, Iyd, Klhl7, Klhl9, Kpna2, Krcc1, Krt8, L2hgdh, L3hypdh, Lactb, Lgr4, Lipa, LOC100504898, Lratd2, Lrit1, Lrit2, Lrpprc, Lrrc58, Lyrm4, Magoh, Mal2, Man1a, Manea, Maob, Mapkapk5,
Marchf8, Maz, Mbl2, Mcee, Meiob, Mettl5, Mettl9, Mid1ip1, Mir17hg, Mir22hg, Mirlet7d, Mkrn2os, Mmachc, Mob3b, Mrps30, Mrps34, Mrps28, Mrps35, Mtm1, Myo1b, Mzt2, N4bp2l1, Nadk2, Ndufa9, Ndufb1, Ndufb4,
Ndufs3, Necap1, Nipsnap3b, Nptn, Nt5dc1, Nxt2, Ociad2, Olig1, Ormdl1, Osbpl8, Otud1, Pacsin2, Papss1, Paqr9, Pcbd2, Pcdh1, Pcdhb17, Pcdhb19, Pcmtd2, Pdk2, Pdk4, Pet100, Pgrmc2, Phb1, Pias2,
Pik3ap1, Pik3c2g, Plekhb1, Plpp5, Pls3, Plscr2, Pm20d2, Pnkd, Pno1, Polr2b, Pomp, Ppa2, Pparg, Ppip5k2, Ppp4r2, Prkaca, Psma1, Psma2, Psmb5, Psmb6, Psmd6, Rab11a, Rad23b, Rbbp7, Rbbp9,
Rbm45, Rer1, Retsat, Rex1bd, Rida, Rnaseh2c, Rnf128, Rnf44, Rnft1, Rpn1, Rtp3, Saraf, Sec24d, Selenok, Sem1, Serinc5, Serpina6, Serpinb1a, Sfr1, Sgms2, Slc16a12, Slc16a7, Slc25a16, Slc33a1, Slc35d1,
Slc39a1, Slc71a2, Slirp, Smarcc2, Smim13, Snord89, Snrpd1, Sp3, Spcs3, Spint2, Spry3, Srsf9, Ssr3, Stt3a, STXBP3A, Suclg1, Sucnr1, Sugct, Sycp3, Taf13, Taf9-ps, Taldo1, Tasor, Tceal8, Tex2,
Tgds, Thap11, Timm8a2, Timmdc1, Tle5, Tm6sf2, Tmbim6, Tmco1, Tmed9, Tmem14a, Tmem176a, Tmem254, Tmem258, Tmem42, Tmem68, Tmt1a2, Lcp1, Tram1, Trappc1, Trappc2b, Trhde, Trp53inp2, Tsen34, Tspan12, Tspo,
Tst, Tstd3, Tvp23b, Ube2a, Ube2e1, Ubl5, Ugdh, Ugt3a2, Upf1, Uqcr11, Usp33, Vamp7, Vmn1r51, Vnn1, Wrnip1, Yeats4, Ywhae, Zbtb18, Zcchc2, Zdhhc9, Zfand4, Zfp141, Zfp229, Zfp268, Zfp931,
Zmpste24, Zranb2
